Organism: Homo sapiens
Source: Harmonizome dataset Tahoe Therapeutics Tahoe 100M Perturbation Atlas
Set type: drug perturbation
Association: gene-drug perturbation associations by differential expression of gene following drug perturbation
Measurement: gene expression by RNA-seq

Increased expression (100):
- TRIO (trio Rho guanine nucleotide exchange factor)
- NDRG1 (N-myc downstream regulated 1)
- MEF2A (myocyte enhancer factor 2A)
- ANXA1 (annexin A1)
- HSP90B1 (heat shock protein 90 beta family member 1)
- PGK1 (phosphoglycerate kinase 1)
- RICTOR (RPTOR independent companion of MTOR complex 2)
- MTSS1 (MTSS I-BAR domain containing 1)
- NFATC2 (nuclear factor of activated T cells 2)
- ERO1A (endoplasmic reticulum oxidoreductase 1 alpha)
- ESYT2 (extended synaptotagmin 2)
- GRB10 (growth factor receptor bound protein 10)
- EEF2 (eukaryotic translation elongation factor 2)
- MBNL2 (muscleblind like splicing regulator 2)
- EZR (ezrin)
- HSP90AB1 (heat shock protein 90 alpha family class B member 1)
- ANXA2 (annexin A2)
- PODXL (podocalyxin like)
- LDHA (lactate dehydrogenase A)
- KRT17 (keratin 17)
- SPAG9 (sperm associated antigen 9)
- HSPA5 (heat shock protein family A (Hsp70) member 5)
- SLC2A1 (solute carrier family 2 member 1)
- SQLE (squalene epoxidase)
- ABTB2 (ankyrin repeat and BTB domain containing 2)
- KDM3A (lysine demethylase 3A)
- ITCH (itchy E3 ubiquitin protein ligase)
- SLK (STE20 like kinase)
- MXI1 (MAX interactor 1, dimerization protein)
- KRT6A (keratin 6A)
- KCNMA1 (potassium calcium-activated channel subfamily M alpha 1)
- MYH9 (myosin heavy chain 9)
- FLNA (filamin A)
- MYOF (myoferlin)
- FHIP1A (FHF complex subunit HOOK interacting protein 1A)
- APLP2 (amyloid beta precursor like protein 2)
- BHLHE40 (basic helix-loop-helix family member e40)
- PPP1R15A (protein phosphatase 1 regulatory subunit 15A)
- GOLGA4 (golgin A4)
- DSTN (destrin, actin depolymerizing factor)
- PTMA (prothymosin alpha)
- ARRDC3 (arrestin domain containing 3)
- SUCO (SUN domain containing ossification factor)
- HOOK2 (hook microtubule tethering protein 2)
- NCOR2 (nuclear receptor corepressor 2)
- NAV2 (neuron navigator 2)
- PTK2 (protein tyrosine kinase 2)
- CALR (calreticulin)
- PSD3 (pleckstrin and Sec7 domain containing 3)
- VEGFA (vascular endothelial growth factor A)
- ADM (adrenomedullin)
- OGA (O-GlcNAcase)
- HSPG2 (heparan sulfate proteoglycan 2)
- KDM6A (lysine demethylase 6A)
- NUP58 (nucleoporin 58)
- HNRNPU (heterogeneous nuclear ribonucleoprotein U)
- DPM1 (dolichyl-phosphate mannosyltransferase subunit 1, catalytic)
- TPM3 (tropomyosin 3)
- RLF (RLF zinc finger)
- SQSTM1 (sequestosome 1)
- CANX (calnexin)
- HERC3 (HECT and RLD domain containing E3 ubiquitin protein ligase 3)
- KRT14 (keratin 14)
- PDK3 (pyruvate dehydrogenase kinase 3)
- SLC5A3 (solute carrier family 5 member 3)
- COPA (coat protein complex I subunit alpha)
- PTPRJ (protein tyrosine phosphatase receptor type J)
- ENO1 (enolase 1)
- AKAP13 (A-kinase anchoring protein 13)
- EGLN1 (egl-9 family hypoxia inducible factor 1)
- P4HA1 (prolyl 4-hydroxylase subunit alpha 1)
- RNF145 (ring finger protein 145)
- TOP1 (DNA topoisomerase I)
- QKI (QKI, KH domain containing RNA binding)
- B4GALT5 (beta-1,4-galactosyltransferase 5)
- PLS3 (plastin 3)
- SLC35F3 (solute carrier family 35 member F3)
- ABI3BP (ABI family member 3 binding protein)
- FAM13A (family with sequence similarity 13 member A)
- RND3 (Rho family GTPase 3)
- NAMPT (nicotinamide phosphoribosyltransferase)
- SLMAP (sarcolemma associated protein)
- ADAMTS16 (ADAM metallopeptidase with thrombospondin type 1 motif 16)
- TNIP1 (TNFAIP3 interacting protein 1)
- SRRM2 (serine/arginine repetitive matrix 2)
- HELZ (helicase with zinc finger)
- ZNF292 (zinc finger protein 292)
- ITPR3 (inositol 1,4,5-trisphosphate receptor type 3)
- TRA2A (transformer 2 alpha homolog)
- INSIG2 (insulin induced gene 2)
- HIVEP2 (HIVEP zinc finger 2)
- DYRK1A (dual specificity tyrosine phosphorylation regulated kinase 1A)
- CDC73 (cell division cycle 73)
- RBPJ (recombination signal binding protein for immunoglobulin kappa J region)
- ZMIZ1 (zinc finger MIZ-type containing 1)
- GBE1 (1,4-alpha-glucan branching enzyme 1)
- ANLN (anillin, actin binding protein)
- DDIT4 (DNA damage inducible transcript 4)
- KMT2E (lysine methyltransferase 2E (inactive))
- PLEC (plectin)

Decreased expression (100):
CD55, TIMP3, FOXO1, BCL2L1, IL1RAPL1, RPS21, OSMR, DPYD, FOXP1, TPT1, PHLDB2, GAPDH, ITGA2, DOCK5, NRG1, TMSB10, PLAT, MECOM, AHNAK, NEK7, HSD17B2, AOPEP, PDE4D, PALM2AKAP2, EPB41L1,
SLC45A4, ST3GAL6, SMYD3, IFI16, ARHGAP29, ITGBL1, MT2A, RIN2, BCAR3, ITGA3, PTPN13, IFITM1, LUZP1, DDAH1, HLA-B, B2M, BMAL2, ZMYND8, EFNA5, RPS24, CDC42BPA, EXOC6B, RPL35A, METTL15, DDX60L,
RPLP2, C4BPB, IFI27, DUSP6, RPLP1, MEIS2, ANKRD12, CNTNAP3, IFI6, ID1, IQCJ-SCHIP1, IFITM3, SEPTIN9, RPS8, RPS19, TXNRD1, MBNL1, YWHAB, SULF1, ZNFX1, CMIP, DUSP4, ITGA6, PPDPF, NSMCE2,
SOX7, PALLD, DAAM1, EGR1, SETX, EIF4G3, RPL34, PRELID2, MDK, RASAL2, CD59, BPTF, VCL, ACTG1, NDE1, EHBP1, S100A10, RPL12, TJP1, PARP4, ITFG1, SLC38A2, HELZ2, NFE2L2, TNS4

Gene list: Allopurinol_Hs 766T
Allopurinol perturbation in Hs 766T cell line (Tahoe Therapeutics)
